# CPC008 VCAP 6H-vu0418939-2-10.0

Organism: Homo sapiens
Source: Enrichr library LINCS L1000 Chem Pert
Set type: genes differentially expressed after treatment with a drug or compound
Resource: https://clue.io/

Up-regulated or higher (119):
AASS, ABCA4, ABCC6, ACTB, ADCY2, ADH1B, ADH5, ADK, AKR1C1, ALDOB, ANK1, APC2, APEH, APOE, ARHGAP32, ARHGAP33, ART3, ASMT, ASPH, ATP13A3, ATP2B3, ATP5F1D, ATP6V0E1, BCLAF1, BMP15,
BRAP, BZW1, C11orf71, C19orf53, C5, CA12, CACNG4, CACNG5, CACYBP, CALU, CASP10, CBLL1, CCDC59, CD300A, CD55, CDC25B, CDHR1, CEP72, CHRM5, COX7C, CPD, CTDSP2, CTF1, CYP4F11, DCAF11,
DDB1, DFFB, DNAH6, DSG2, EDDM3B, EPM2A, ERAL1, ERLIN1, ESYT1, ETAA1, FAIM, FAM168A, FBXL12, FBXL6, FLJ42627, GADD45B, GHR, GRK6, GRN, HBB, HEMK1, HLA-DMA, HNRNPA3, HNRNPL, HTR3A,
IFT122, ISYNA1, ITGAV, JPT2, KIF2C, KIR2DS5, LARP4, MEST, MIIP, MPC2, NKAPD1, NOX4, NPHP4, NPRL2, NRF1, PAX4, PDGFRA, PLCE1, PPP1R17, PRCP, PSMB8, PTN, PTPRC, PTPRO, RAP1GAP,
RBM15B, SEC63, SIRT3, SKIC2, SLC27A3, SLC2A6, SLC30A10, SORBS3, SPAG7, STAT3, STIMATE, STX1A, TANK, TCP11L1, TENT4A, TLCD3A, UGT8, XBP1, ZC3H7B

Down-regulated or lower (54):
COPS7B, CORO1A, CD80, CNIH1, DEGS1, FCAR, CCND3, CLDN9, DLEC1, ARHGDIB, HNRNPH2, BCR, ANKRD36BP2, GFI1B, H2AZ2, H2AC8, NR0B2, YRDC, PRUNE1, EGFR, MYL9, APOC2, SF1, CACYBP, CD86,
ANK2, ANXA5, CCNC, CTRB2, FKBP15, GRK3, CLINT1, BICD2, PSME2, GPR25, RPN1, IL16, ZNF586, MAPKBP1, OXCT1, STAT5B, BTF3, CAD, ATP2B2, GMIP, MPP3, WNT6, LMX1B, ASB1, BAD,
ARHGEF40, TM4SF1, COPZ1, TAOK2
